BRD-K79090631_CGP-60474_A375_24_h_0.04_um
Homo sapiens, Harmonizome dataset LINCS L1000 CMAP Signatures of Differentially Expressed Genes for Small Molecules

Set type: small molecule perturbation
Association: gene-small molecule associations by differential expression of gene following small molecule perturbation
Measurement: gene expression by L1000 assay

Increased expression (424):
ARAP2, TBC1D9, GPX3, LOC283683, EXPH5, IER5, IFIT2, GAS1, SRSF11, SERPINA1, TCF21, CALD1, KLF2, SMYD3, KDELR1, CXCL13, CDKN1C, NR4A3, RAI2, FCER1G, CCL4, IER3, GADD45B, DUSP5, XAF1,
GSTA4, ABHD4, TFPI2, BHMT2, FHL2, EGR1, CDH11, PCOLCE2, CXCL9, SLC1A3, RBP1, CKB, PLA2G15, CES1, PJA2, OLFM4, CD320, TRIM8, CXCL10, GDF15, ZNF7, ZFR, SELENOP, TIPARP, PCP4,
ESR1, RALA, LRRC8D, GUCY1B1, CDKN1A, TRH, COL1A1, DHRS2, ALDH5A1, PTPRD, ASPN, MXRA5, ORAI2, KCTD5, MICB, ATM, ARPP19, SNHG32, H2BC12, SERPINB5, HLA-DOB, NCAM1, RSL1D1, TKTL1, TSPAN1,
TRAPPC6A, CADM1, COL4A5, CAV1, SIDT2, RABGGTB, GPM6A, DYRK3, LAPTM4B, TSKU, FOSL1, PEG3, GALNT12, ADCY1, NELL2, ELN, ORM1, DNPH1, PRKAR2B, CD93, BTG2, SCML1, NR4A2, CDKN2C, FOSB,
SCG5, FAS, RHOC, ME2, CLTB, RETREG1, DUSP10, SKP1, PDK4, MT1E, LAMP5, RRAD, GSTM3, PALLD, ID4, CHMP1B, AMFR, ZNF410, ADAMTS1, ARHGEF3, TBP, PTGS1, ID3, HBEGF, CYP2B7P,
COXFA4L2, SPARCL1, BAX, IGF1, CCDC6, ATP1A2, TICAM1, NUDT9, SHC1, SULF1, HEG1, FJX1, MINDY1, SESN1, LGALS2, DNAJB2, PNMA1, GGT1, PTN, C1orf54, SDC2, SOX9, CILP, RAMP1, PSTPIP2,
SERPING1, GULP1, CD48, NID2, HSPB8, CXCL11, NUPR1, ADD3, ENPEP, PDIA3, ELOVL5, AREG, CD1C, SLC12A8, GPX1, PHLDA2, RAB11FIP1, APOC2, ECHDC2, CITED2, SMAD4, RRP12, TSPAN7, ZNF468, RASGRP1,
NR4A1, SORD, MAFF, REG1A, TRIM22, CES2, COPS7A, IL6ST, CYRIA, MDM2, MAPKAPK3, ZFPM2, MT1G, DDB2, TYROBP, NHERF1, PARM1, WT1, FBLN1, HLA-DPA1, HSPA1A, UCHL1, HERC5, GOLGA8A, GAB2,
ADH1B, CSRP2, COL21A1, SLC6A12, COG5, EGR2, PLAC8, EID1, PRKCB, EMP3, TRBC1, LEF1, INHBA, DRAP1, ATP2B1, EDNRA, MN1, FLNA, SERPINE1, CD55, CDC42, PAX6, MAOA, CLGN, HLA-G,
TNFAIP8, DUSP1, RRS1, 1060P11.3, CTSZ, AOX1, HP, DNAJB9, TRIO, GLUL, CD47, DEPTOR, PPIF, BEX4, IRS2, TIGAR, BAG2, RPS27L, PDLIM5, CCNA1, MAMLD1, LTBP1, COL6A3, SCG2, CCDC92,
PEG10, ANKRD10, ADH5, CCND2, LCP2, ZNF264, H2BC5, DUSP14, RPL36, TMED2, KDM4B, COL2A1, TOMM34, ATP5MJ, EFEMP1, MT1F, HMOX1, LRRC17, CCL8, DUSP6, TFF1, ZSCAN18, GLS, STIMATE, BHLHE40,
SDC4, MMP7, TBC1D9B, LY86, NMT2, SLC30A1, GUK1, JUNB, FAM171A1, TTC3, NTM, SHTN1, RALGDS, S100A2, TENT5A, AHCY, HLA-C, BBOX1, FDXR, FOXF1, FOLR1, PRAME, GPC1, ASCC3, EPHX1,
EGR3, ELL2, GREB1, CFLAR, GBP1, AQP1, CXCL2, NGRN, UFM1, CHI3L1, COLEC12, G0S2, CPM, GUSBP3, HMGN5, EMP1, HLA-F, H1-2, SLC2A10, IGFBP2, CTNND2, MSN, CYFIP2, ICAM3, CSPG5,
PRDX4, ENO2, EPB41L3, CPE, FOLH1, SOX17, HSP90B1, IFITM1, FAM131A, IDH1, LIMK2, ITM2A, PDZK1, UCP2, GLT8D2, SERPINB2, RNMT, CCL20, LOC100505650, LDLRAD4, H2AC6, SNAI2, FGL2, CLU, RGS5,
STC1, CCN1, BEX1, FLRT2, PER2, MEIS1, TRIAP1, ATF3, GHR, SDC3, TPD52, EZR, PRKCQ, TNFSF4, PMAIP1, MNT, XIST, CPVL, TCF4, PHKA1, RSAD2, PTP4A1, ASS1, ASMTL, FRS2,
FMO2, GADD45A, TPP1, EPPK1, STAR, H2AC25, PLPPR4, KCNJ2, MYC, GNAL, RGS4, MSRA, LYPD1, DACH1, TFF3, CA12, CHAC1, GPR183, WLS, DMTF1, NUCB1, ZNF331, LGALS4, CERS6, CFI,
F3, RHOBTB3, ISG15, MMP9, ALDH1A2, FGFR3, GATM, LYN, BBLN, EEF1A2, IL1R1, VPS28, AMOTL2, MDFIC, PFKL, TNFRSF10B, JUND, ZMAT3, TMEM259, ACKR3, PLA2G2A, IDO1, P4HTM, TIMM9

Decreased expression (302):
TMEM97, DLC1, ZNF395, GPATCH8, SPINK1, FABP7, SPC25, PPP3CA, GINS1, APOD, CD36, AKAP1, CST7, OAS1, POSTN, KCNN4, PTPRZ1, TLR4, CBX3, TGFBR2, HSPA8, TRIM29, PSMG1, SUV39H1, MSH2,
S100P, SNRPB2, DHFR, POLE2, HSD17B11, NTS, PACSIN3, ITGBL1, PUF60, COL1A2, FSCN1, SFN, TOP2A, S100A7, CTSH, CA2, AKR1C2, MKI67, FGB, GTPBP8, NRP1, GDI2, SYNM, MARCKSL1, IGHM,
TUBB2B, DLGAP5, TFAP2B, MFAP2, KRT5, TPM1, TUBB4B, RIN2, GLRX, VCAN, WASHC4, SORL1, ANOS1, NUP62, NFATC3, CEACAM1, KIF20A, KIF15, NOP56, XPO7, LTF, HK1, TYMS, TMEM50A, PBK,
NEFL, DCN, PLK1, SNRPB, HMGB3, TACC2, RASSF2, CPA3, ITGA6, KLK5, STMN1, SORBS2, OIP5, TMPO, CDC25B, POU2AF1, JADE2, SPARC, CD164, SPRR1A, TOB1, KRT23, JCHAIN, KRT6B, KRT7,
NUSAP1, WNT5A, PPP2R3C, CSGALNACT1, ACSL1, SPOCK1, KIF23, TXLNA, CCNB2, SPTBN1, ENPP2, PDE4D, PNP, SMC4, PKP1, ELF5, TXNIP, MYH10, CKAP4, BRCA1, GPSM2, SPRR3, QPCT, PLIN2, CIT,
CEP15, S100A8, COL3A1, S100A12, SLIT2, S100A9, MCM3, HMMR, KIF4A, PI3, JAG1, CD24, ATP1B1, LGR4, TUBB2A, ASPM, MMP12, FASTKD5, NES, SLC38A2, CTBP2, IGFBP4, UBE2C, TCN1, PTX3,
KRT17, DNAJB1, PLS3, POLA1, CD9, C2CD5, PALMD, RAE1, C4BPA, MAPKAPK2, DDX17, HOPX, CXCL12, CENPA, CXCL5, RBM3, ZDHHC7, SLC16A3, NASP, ID1, SMYD2, CSTA, UGP2, SLC12A2, COL5A2,
RRM2, NEDD9, PXDN, RFC3, ARG1, SEMA3C, RBM34, HSPH1, FABP5, SYNE3, AKR1C1, IGFBP1, PTPN12, ADGRG6, KIF11, ERBB3, IDH3B, CCNB1, DKK3, TBC1D4, GABRP, SYNCRIP, JUP, KLK11, GPX2,
NEBL, CEACAM6, FHL1, VOPP1, SCRG1, PFKP, CHI3L2, IL13RA2, YKT6, TTK, DEK, HAL, ACSL3, TYRP1, OAT, ASXL2, RPS11, HELLS, HPGD, MET, TNS3, CALML5, MELK, HMGB1, BIRC5,
CDC20, RAB15, AMIGO2, SLC26A2, ATP1A1, TMX4, CCNA2, TM9SF3, DDIT4, KLK6, PLBD1, GPNMB, DUT, DNMT3B, SLC1A1, HSD17B2, MAGEA4, CENPF, PCNA, KRT14, IGL, NFIB, IGF2BP3, TBL1XR1, TOP2B,
PCSK1, CBX1, MYH11, DPH2, PSIP1, KLF5, PRPF4, CEACAM5, COX7B, MICU2, PMP22, EREG, DPYSL2, PSCA, JMJD6, ATF5, ATMIN, ZMYM2, FOXC1, SHB, NAV2, MYBPC1, TUBB3, BUB1, LOXL2,
H1-0, CCNF, CEMIP2, KPNB1, LEPR, RNPS1, NRN1, SMARCA5, FCGBP, HOXB7, SDC1, DNAJB6, TUBB, CD58, FERMT1, PDS5A, CYB5R2, PTGDS, UBAP2, FGG, HAS2, VGLL4, KCNS3, LBR, AURKB,
SLC5A3, IDI1
